Gene set: Neratinib_SNU-423
Species: Homo sapiens
Database: Harmonizome dataset Tahoe Therapeutics Tahoe 100M Perturbation Atlas
Description: Neratinib perturbation in SNU-423 cell line (Tahoe Therapeutics)
Set type: drug perturbation
Association: gene-drug perturbation associations by differential expression of gene following drug perturbation
Measurement: gene expression by RNA-seq

Increased expression (100):
FTL RPL35A FTH1 IGFBP3 MT2A TMSB10 TPT1 HLA-B EIF1 SPARC HLA-A RPLP1 PLIN2 BTG1 SCD IER3 SERPINE1 MARCKS IFITM3 RPLP0 RPS19 RPL7A B2M P4HA2 RPLP2
RPL37 VDAC1 RPS21 RPL37A RPL36 RPL13A RPS4X UGCG RPL36A RPS6 RPS23 RPL19 NPEPPS PNRC1 S100A9 HILPDA ADM PGK1 RACK1 RPS20 FAM162A GAPDH IFITM1 RPS3 RPS13
GNAS RPS8 RPL27A RPS16 RPL11 RPL32 RPS14 RPL31 EGR1 RPL12 MT1X HMGA1 RPL35 WSB1 LMAN1 S100A6 RPS29 PTMA RPL10A RABGEF1 RPS15 BNIP3 RPL28 INSIG1 RPS25
EIF2S2 RPL27 RPL34 RPS11 UBE2O LGALS3BP CITED2 CAVIN1 LOC112694756 RPS10 TUBB ENO2 PAIP2 ZFP36L1 STC2 PABPC4 TMSB4X VKORC1 UQCRB RPL30 CTSD ERO1A ACTG1 RAB7A TBCA

Decreased expression (100):
- DCBLD2 (discoidin, CUB and LCCL domain containing 2)
- MYH9 (myosin heavy chain 9)
- SOD2 (superoxide dismutase 2)
- NAV2 (neuron navigator 2)
- NAMPT (nicotinamide phosphoribosyltransferase)
- CD44 (CD44 molecule (IN blood group))
- FNDC3B (fibronectin type III domain containing 3B)
- TRIO (trio Rho guanine nucleotide exchange factor)
- COL6A3 (collagen type VI alpha 3 chain)
- DST (dystonin)
- HIVEP2 (HIVEP zinc finger 2)
- AKAP12 (A-kinase anchoring protein 12)
- MSN (moesin)
- IGFN1 (immunoglobulin like and fibronectin type III domain containing 1)
- GBE1 (1,4-alpha-glucan branching enzyme 1)
- PDE10A (phosphodiesterase 10A)
- SPTBN1 (spectrin beta, non-erythrocytic 1)
- ITGB1 (integrin subunit beta 1)
- UBC (ubiquitin C)
- ELL2 (elongation factor for RNA polymerase II 2)
- SPAG9 (sperm associated antigen 9)
- EEF2 (eukaryotic translation elongation factor 2)
- SMAD3 (SMAD family member 3)
- STAT1 (signal transducer and activator of transcription 1)
- KYNU (kynureninase)
- NPM1 (nucleophosmin 1)
- VIM (vimentin)
- HSP90AB1 (heat shock protein 90 alpha family class B member 1)
- AHNAK (AHNAK nucleoprotein)
- HNRNPA2B1 (heterogeneous nuclear ribonucleoprotein A2/B1)
- TNIP1 (TNFAIP3 interacting protein 1)
- EEF1A1 (eukaryotic translation elongation factor 1 alpha 1)
- MKI67 (marker of proliferation Ki-67)
- FNIP1 (folliculin interacting protein 1)
- HDAC9 (histone deacetylase 9)
- FRMD4A (FERM domain containing 4A)
- CENPF (centromere protein F)
- HIF1A (hypoxia inducible factor 1 subunit alpha)
- TNS3 (tensin 3)
- HUWE1 (HECT, UBA and WWE domain containing E3 ubiquitin protein ligase 1)
- SNX9 (sorting nexin 9)
- RTN4 (reticulon 4)
- CTNNB1 (catenin beta 1)
- CDCP1 (CUB domain containing protein 1)
- MLPH (melanophilin)
- AFDN (afadin, adherens junction formation factor)
- SMYD3 (SET and MYND domain containing 3)
- MYOF (myoferlin)
- TOP2A (DNA topoisomerase II alpha)
- ZFAND3 (zinc finger AN1-type containing 3)
- ASPH (aspartate beta-hydroxylase)
- AGAP1 (ArfGAP with GTPase domain, ankyrin repeat and PH domain 1)
- PHLDB2 (pleckstrin homology like domain family B member 2)
- ZMIZ1 (zinc finger MIZ-type containing 1)
- OGA (O-GlcNAcase)
- RUNX1 (RUNX family transcription factor 1)
- ZNF292 (zinc finger protein 292)
- CLTC (clathrin heavy chain)
- FMNL2 (formin like 2)
- LAMP2 (lysosome associated membrane protein 2)
- ZBTB38 (zinc finger and BTB domain containing 38)
- ARRDC3 (arrestin domain containing 3)
- CKAP5 (cytoskeleton associated protein 5)
- ATXN1 (ataxin 1)
- ICAM1 (intercellular adhesion molecule 1)
- JMJD1C (jumonji domain containing 1C)
- PPARD (peroxisome proliferator activated receptor delta)
- SBF2 (SET binding factor 2)
- SMG1 (SMG1 nonsense mediated mRNA decay associated PI3K related kinase)
- FLNA (filamin A)
- RPS2 (ribosomal protein S2)
- APP (amyloid beta precursor protein)
- GPC6 (glypican 6)
- BIRC2 (baculoviral IAP repeat containing 2)
- IMMP2L (inner mitochondrial membrane peptidase subunit 2)
- ARFGEF3 (ARFGEF family member 3)
- USP9X (ubiquitin specific peptidase 9 X-linked)
- ANLN (anillin, actin binding protein)
- IL1RAPL1 (interleukin 1 receptor accessory protein like 1)
- DUSP5 (dual specificity phosphatase 5)
- PKM (pyruvate kinase M1/2)
- GALNT2 (polypeptide N-acetylgalactosaminyltransferase 2)
- ITGA2 (integrin subunit alpha 2)
- BCAR3 (BCAR3 adaptor protein, NSP family member)
- PTPRK (protein tyrosine phosphatase receptor type K)
- PITPNC1 (phosphatidylinositol transfer protein cytoplasmic 1)
- VMP1 (vacuole membrane protein 1)
- NAV1 (neuron navigator 1)
- FLNB (filamin B)
- ATP2B1 (ATPase plasma membrane Ca2+ transporting 1)
- SIPA1L1 (signal induced proliferation associated 1 like 1)
- ETS1 (ETS proto-oncogene 1, transcription factor)
- NDRG1 (N-myc downstream regulated 1)
- STAG2 (STAG2 cohesin complex component)
- EPB41L2 (erythrocyte membrane protein band 4.1 like 2)
- ERRFI1 (ERBB receptor feedback inhibitor 1)
- ANXA2 (annexin A2)
- TPM3 (tropomyosin 3)
- NEDD4L (NEDD4 like E3 ubiquitin protein ligase)
- FRMD5 (FERM domain containing 5)
